Gene list: AS 1517499
Species: Homo sapiens
Database: Harmonizome dataset DeepCoverMOA Drug Mechanisms of Action
Link: https://pubchem.ncbi.nlm.nih.gov/compound/10340781
Set type: drug perturbation
Association: gene-small molecule associations by differential expression of gene following small molecule perturbation
Measurement: protein expression by mass spectrometry

High expression (99):
- NR4A2 (nuclear receptor subfamily 4 group A member 2)
- TP53 (tumor protein p53)
- CDC37 (cell division cycle 37, HSP90 cochaperone)
- PER1 (period circadian regulator 1)
- NCOA4 (nuclear receptor coactivator 4)
- NHS (NHS actin remodeling regulator)
- SLC30A1 (solute carrier family 30 member 1)
- EGR1 (early growth response 1)
- CDKN1A (cyclin dependent kinase inhibitor 1A)
- SESN2 (sestrin 2)
- ZNF408 (zinc finger protein 408)
- ICAM5 (intercellular adhesion molecule 5)
- F5 (coagulation factor V)
- AEN (apoptosis enhancing nuclease)
- TRAF4 (TNF receptor associated factor 4)
- CDCA5 (cell division cycle associated 5)
- PRG4 (proteoglycan 4)
- ZNF121 (zinc finger protein 121)
- CHPF2 (chondroitin polymerizing factor 2)
- C1QTNF3 (C1q and TNF related 3)
- OSBPL7 (oxysterol binding protein like 7)
- COL14A1 (collagen type XIV alpha 1 chain)
- HBA1 (hemoglobin subunit alpha 1)
- HRAS (HRas proto-oncogene, GTPase)
- CD81 (CD81 molecule)
- TAGLN (transgelin)
- ADIRF (adipogenesis regulatory factor)
- F2 (coagulation factor II, thrombin)
- VTN (vitronectin)
- APOE (apolipoprotein E)
- SRSF9 (serine and arginine rich splicing factor 9)
- FAM171A1 (family with sequence similarity 171 member A1)
- KMT2B (lysine methyltransferase 2B)
- IGFBP3 (insulin like growth factor binding protein 3)
- ZNF746 (zinc finger protein 746)
- BRD9 (bromodomain containing 9)
- PCBD1 (pterin-4 alpha-carbinolamine dehydratase 1)
- PLEK (pleckstrin)
- LTBP3 (latent transforming growth factor beta binding protein 3)
- PCBD2 (pterin-4 alpha-carbinolamine dehydratase 2)
- CCDC66 (coiled-coil domain containing 66)
- ITPRIP (inositol 1,4,5-trisphosphate receptor interacting protein)
- ERC2 (ELKS/RAB6-interacting/CAST family member 2)
- IGFN1 (immunoglobulin like and fibronectin type III domain containing 1)
- GDF15 (growth differentiation factor 15)
- QSOX1 (quiescin sulfhydryl oxidase 1)
- DAP (death associated protein)
- FGFR4 (fibroblast growth factor receptor 4)
- CCDC158 (coiled-coil domain containing 158)
- CPN1 (carboxypeptidase N subunit 1)
- DPP7 (dipeptidyl peptidase 7)
- ZNF791 (zinc finger protein 791)
- CCN2 (cellular communication network factor 2)
- SPRTN (SprT-like N-terminal domain)
- TMOD2 (tropomodulin 2)
- CENPO (centromere protein O)
- KDELR1 (KDEL endoplasmic reticulum protein retention receptor 1)
- RNASE4 (ribonuclease A family member 4)
- FN1 (fibronectin 1)
- EPHA2 (EPH receptor A2)
- PLD6 (phospholipase D family member 6)
- TK1 (thymidine kinase 1)
- THBS1 (thrombospondin 1)
- OGFOD3 (2-oxoglutarate and iron dependent oxygenase domain containing 3)
- TMEM115 (transmembrane protein 115)
- PTPRD (protein tyrosine phosphatase receptor type D)
- MIEF1 (mitochondrial elongation factor 1)
- SLC16A7 (solute carrier family 16 member 7)
- POLR1D (RNA polymerase I and III subunit D)
- MRM2 (mitochondrial rRNA methyltransferase 2)
- AKAP17A (A-kinase anchoring protein 17A)
- TIMP3 (TIMP metallopeptidase inhibitor 3)
- SLC3A2 (solute carrier family 3 member 2)
- RBM4 (RNA binding motif protein 4)
- PXMP2 (peroxisomal membrane protein 2)
- PLEC (plectin)
- TMUB1 (transmembrane and ubiquitin like domain containing 1)
- PPP1R14B (protein phosphatase 1 regulatory inhibitor subunit 14B)
- CLK3 (CDC like kinase 3)
- TACC3 (transforming acidic coiled-coil containing protein 3)
- FHL1 (four and a half LIM domains 1)
- TCIRG1 (T cell immune regulator 1, ATPase H+ transporting V0 subunit a3)
- HLA-C (major histocompatibility complex, class I, C)
- NUCKS1 (nuclear casein kinase and cyclin dependent kinase substrate 1)
- LAMB3 (laminin subunit beta 3)
- FKBP10 (FKBP prolyl isomerase 10)
- AMPD1 (adenosine monophosphate deaminase 1)
- PPP1R16A (protein phosphatase 1 regulatory subunit 16A)
- PTPRF (protein tyrosine phosphatase receptor type F)
- PLEKHG1 (pleckstrin homology and RhoGEF domain containing G1)
- PAXX (PAXX non-homologous end joining factor)
- CDCP1 (CUB domain containing protein 1)
- CNTNAP1 (contactin associated protein 1)
- ZYX (zyxin)
- EPN1 (epsin 1)
- SCYL3 (SCY1 like pseudokinase 3)
- ANKRD44 (ankyrin repeat domain 44)
- ALS2CL (ALS2 C-terminal like)
- ABCA2 (ATP binding cassette subfamily A member 2)

Low expression (98):
- SOX4 (SRY-box transcription factor 4)
- SINHCAF (SIN3-HDAC complex associated factor)
- ODC1 (ornithine decarboxylase 1)
- MT2A (metallothionein 2A)
- TRAIP (TRAF interacting protein)
- PJA2 (praja ring finger ubiquitin ligase 2)
- NEIL3 (nei like DNA glycosylase 3)
- ESCO2 (establishment of sister chromatid cohesion N-acetyltransferase 2)
- AP5B1 (adaptor related protein complex 5 subunit beta 1)
- FAT3 (FAT atypical cadherin 3)
- TRPC4AP (transient receptor potential cation channel subfamily C member 4 associated protein)
- ZFAND5 (zinc finger AN1-type containing 5)
- ELF3 (E74 like ETS transcription factor 3)
- TULP3 (TUB like protein 3)
- HMGCR (3-hydroxy-3-methylglutaryl-CoA reductase)
- BMERB1 (bMERB domain containing 1)
- FYTTD1 (forty-two-three domain containing 1)
- RNF145 (ring finger protein 145)
- PRELID3B (PRELI domain containing 3B)
- PSRC1 (proline and serine rich coiled-coil 1)
- SUFU (SUFU negative regulator of hedgehog signaling)
- ZFAND6 (zinc finger AN1-type containing 6)
- DNAJC15 (DnaJ heat shock protein family (Hsp40) member C15)
- AMD1 (adenosylmethionine decarboxylase 1)
- ZFP36L2 (ZFP36 like 2 zinc finger CCCH-type)
- RBM23 (RNA binding motif protein 23)
- UBE2C (ubiquitin conjugating enzyme E2 C)
- ZRANB1 (zinc finger RANBP2-type containing 1)
- RNF187 (ring finger protein 187)
- G2E3 (G2/M-phase specific E3 ubiquitin protein ligase)
- RBIS (ribosomal biogenesis factor)
- MLPH (melanophilin)
- PRKCQ (protein kinase C theta)
- TRIM44 (TRIM family member 44)
- RPF1 (ribosome production factor 1 homolog)
- KMT5A (lysine methyltransferase 5A)
- SDC4 (syndecan 4)
- CYP24A1 (cytochrome P450 family 24 subfamily A member 1)
- SAPCD2 (suppressor APC domain containing 2)
- PMS1 (PMS1 homolog 1, mismatch repair system component)
- LRP6 (LDL receptor related protein 6)
- CDKN3 (cyclin dependent kinase inhibitor 3)
- UBE2J2 (ubiquitin conjugating enzyme E2 J2)
- SPRYD3 (SPRY domain containing 3)
- RTL8C (retrotransposon Gag like 8C)
- CDC42EP3 (CDC42 effector protein 3)
- ZNF184 (zinc finger protein 184)
- RNF216 (ring finger protein 216)
- JAG1 (jagged canonical Notch ligand 1)
- SLC25A39 (solute carrier family 25 member 39)
- CDC20 (cell division cycle 20)
- ATG4A (autophagy related 4A cysteine peptidase)
- STIL (STIL centriolar assembly protein)
- AEBP2 (AE binding protein 2)
- RPAP2 (RNA polymerase II associated protein 2)
- CEBPB (CCAAT enhancer binding protein beta)
- ID1 (inhibitor of DNA binding 1)
- RAD51 (RAD51 recombinase)
- FBXL3 (F-box and leucine rich repeat protein 3)
- CCDC170 (coiled-coil domain containing 170)
- PRDM4 (PR/SET domain 4)
- BCAR3 (BCAR3 adaptor protein, NSP family member)
- TPGS1 (tubulin polyglutamylase complex subunit 1)
- CARD10 (caspase recruitment domain family member 10)
- CCNA2 (cyclin A2)
- ZNF410 (zinc finger protein 410)
- TPRN (taperin)
- CEP55 (centrosomal protein 55)
- IPMK (inositol polyphosphate multikinase)
- TMEM242 (transmembrane protein 242)
- ZBTB10 (zinc finger and BTB domain containing 10)
- KLHL11 (kelch like family member 11)
- CCDC77 (coiled-coil domain containing 77)
- ATXN7L3B (ataxin 7 like 3B)
- F2R (coagulation factor II thrombin receptor)
- ZNF217 (zinc finger protein 217)
- LTAP1 (lipid transport auxiliary protein 1)
- ZNF888 (zinc finger protein 888)
- PRKCD (protein kinase C delta)
- RGS3 (regulator of G protein signaling 3)
- IPPK (inositol-pentakisphosphate 2-kinase)
- LZTS2 (leucine zipper tumor suppressor 2)
- ZNF124 (zinc finger protein 124)
- PRAME (PRAME nuclear receptor transcriptional regulator)
- NOVA2 (NOVA alternative splicing regulator 2)
- CDC25B (cell division cycle 25B)
- CCNF (cyclin F)
- CDCA7 (cell division cycle associated 7)
- MELK (maternal embryonic leucine zipper kinase)
- ATF6 (activating transcription factor 6)
- AURKA (aurora kinase A)
- BMPR1A (bone morphogenetic protein receptor type 1A)
- FAT1 (FAT atypical cadherin 1)
- CEP95 (centrosomal protein 95)
- DEPDC1 (DEP domain containing 1)
- KDM4B (lysine demethylase 4B)
- ARHGEF3 (Rho guanine nucleotide exchange factor 3)
- RNF8 (ring finger protein 8)
